AD-43-XJ59_0.01uM
Homo sapiens, Harmonizome dataset NIBR DRUG-seq U2OS MoA Box Gene Expression Profiles

Dose=0.01uM, Lucerastat, Ceramide Glucosyltransferase Inhibitors targeting UGCG (Novartis, 501391)

Link: https://pubchem.ncbi.nlm.nih.gov/compound/501391
Set type: drug perturbation
Association: gene-drug perturbation associations by differential expression of gene following drug perturbation
Measurement: gene expression by RNA-seq

Increased expression (46):
RPS16, RPL18A, RPS18, MYL2, GNG5, SRMS, ZNF90, MAGED1, ATOX1, RPL15, COL12A1, HSD17B10, MFAP2, RRP9, URGCP-MRPS24, UQCR10, SEC61A1, NDUFA13, EIF5AL1, KEAP1, BSG, TBCB, TIMM17B, COX8A, NDUFB10,
LSM7, TLCD1, COPZ1, C12orf57, CD81, UBE2C, KRT17, CMTM6, AXL, PLXNB2, RPS15, CLIC3, CCND3, TMEM101, SERPING1, RPL37A, ECHS1, HGS, SNRPA, RPL28, LCMT1

Decreased expression (122):
RPS27A, TCEAL8, RPS17, YPEL5, CAPN2, RPL27A, CALM2, PSMB4, RPL4, RPS23, ERBIN, ACTG1, DYNLL1, UBE2N, NME1-NME2, RPL23, EIF3I, GTF2E2, RPL12, EMC6, TUBA1B, ATP5MC3, ID1, HLA-B, CHCHD2,
TUBB2A, UBA5, TCP1, GRSF1, ILF2, HNRNPDL, PTGFRN, RPL26, TOMM5, SAV1, PGK1, GLOD4, ITGAE, TCF12, C6orf89, RPL34, RPL27, PPIF, BMP5, CDKN3, RPAIN, EIF1, RPL3, PCLAF, ACTN1,
MELK, SLC19A1, RGS10, GTSE1, FAM47E-STBD1, TOMM7, RPS12, FTH1, CRIPT, BRK1, NFKBIA, TPT1, DAZAP2, RPS4X, ZSCAN32, JPT1, ACTR10, YBX1, TUBA1C, SRP14, RPS13, TARDBP, GNAS, STRN4, MEPCE,
NAPG, RXYLT1, RPS10, CYFIP1, GOLGA7, NUDT4, HUS1, SEC61B, SEC61A2, BNIP3L, C11orf58, LSM5, SWI5, LAMTOR5, SOD1, RSL24D1, CAV1, RPS20, TOP2B, SH3RF2, DPYSL2, ZSCAN29, MRPL3, NRGN, MIURF,
IER3IP1, TGFBRAP1, PXMP2, GOPC, DUT, ITM2C, LRRC37B, CCNC, VAMP7, VPS18, AK5, ERI1, MCM3, SIVA1, SEC22C, NCBP2AS2, TRMT5, MRPL51, RPS6, RAB5IF, PABPC4, NENF
